Organism: Homo sapiens
Source: Enrichr library LINCS L1000 Chem Pert
Set type: genes differentially expressed after treatment with a drug or compound
Resource: https://clue.io/

Up-regulated or higher (69):
- ABCA1 (ATP binding cassette subfamily A member 1)
- ABCF2 (ATP binding cassette subfamily F member 2)
- ACAA2 (acetyl-CoA acyltransferase 2)
- ADH5 (alcohol dehydrogenase 5 (class III), chi polypeptide)
- ALDOB (aldolase, fructose-bisphosphate B)
- ALMS1 (ALMS1 centrosome and basal body associated protein)
- AMDHD2 (amidohydrolase domain containing 2)
- AMZ2 (archaelysin family metallopeptidase 2)
- ANKRD12 (ankyrin repeat domain 12)
- APBB2 (amyloid beta precursor protein binding family B member 2)
- APEH (acylaminoacyl-peptide hydrolase)
- ATP5MJ (ATP synthase membrane subunit j)
- B3GALT1 (beta-1,3-galactosyltransferase 1)
- BAG4 (BAG cochaperone 4)
- BNC2 (basonuclin zinc finger protein 2)
- C11ORF48
- CACYBP (calcyclin binding protein)
- CAPRIN1 (cell cycle associated protein 1)
- CARD10 (caspase recruitment domain family member 10)
- CASKIN2 (CASK interacting protein 2)
- CCR3 (C-C motif chemokine receptor 3)
- CD47 (CD47 molecule)
- CD81 (CD81 molecule)
- CDHR1 (cadherin related family member 1)
- CGGBP1 (CGG triplet repeat binding protein 1)
- CHN2 (chimerin 2)
- CLN3 (CLN3 lysosomal/endosomal transmembrane protein, battenin)
- COL4A3 (collagen type IV alpha 3 chain)
- CRBN (cereblon)
- CTNND1 (catenin delta 1)
- DDX27 (DEAD-box helicase 27)
- DEXI (Dexi homolog)
- DKFZP434A062 (uncharacterized LOC26102)
- DLEU2 (deleted in lymphocytic leukemia 2)
- DRD1 (dopamine receptor D1)
- DTL (denticleless E3 ubiquitin protein ligase adapter)
- EP300 (EP300 lysine acetyltransferase)
- EPS15 (epidermal growth factor receptor pathway substrate 15)
- ERAP1 (endoplasmic reticulum aminopeptidase 1)
- ERGIC3 (ERGIC and golgi 3)
- ERLIN1 (ER lipid raft associated 1)
- EXT1 (exostosin glycosyltransferase 1)
- FRZB (frizzled related protein)
- HDC (histidine decarboxylase)
- INVS (inversin)
- ITGA8 (integrin subunit alpha 8)
- ITGB1BP1 (integrin subunit beta 1 binding protein 1)
- KANSL1L (KAT8 regulatory NSL complex subunit 1 like)
- KCND3 (potassium voltage-gated channel subfamily D member 3)
- LOC100170939
- LOXL1 (lysyl oxidase like 1)
- MBNL2 (muscleblind like splicing regulator 2)
- METTL4 (methyltransferase 4, N6-adenosine)
- MISP (mitotic spindle positioning)
- MLEC (malectin)
- NOC2L (NOC2 like nucleolar associated transcriptional repressor)
- NPRL2 (NPR2 like, GATOR1 complex subunit)
- PROS1 (protein S)
- PTK2B (protein tyrosine kinase 2 beta)
- RNF34 (ring finger protein 34)
- RPAP1 (RNA polymerase II associated protein 1)
- SOX11 (SRY-box transcription factor 11)
- SYNGR3 (synaptogyrin 3)
- TBC1D1 (TBC1 domain family member 1)
- TMEM258 (transmembrane protein 258)
- TRPM3 (transient receptor potential cation channel subfamily M member 3)
- USP14 (ubiquitin specific peptidase 14)
- WNT7A (Wnt family member 7A)
- YME1L1 (YME1 like 1 ATPase)

Down-regulated or lower (18):
- BRD3OS (BRD3 opposite strand)
- CDC27 (cell division cycle 27)
- TCERG1 (transcription elongation regulator 1)
- ATP8B2 (ATPase phospholipid transporting 8B2)
- PTPRF (protein tyrosine phosphatase receptor type F)
- EIF3G (eukaryotic translation initiation factor 3 subunit G)
- SHTN1 (shootin 1)
- C11orf71 (chromosome 11 open reading frame 71)
- CXCL2 (C-X-C motif chemokine ligand 2)
- ABCA2 (ATP binding cassette subfamily A member 2)
- IKBKE (inhibitor of nuclear factor kappa B kinase subunit epsilon)
- NRIP3 (nuclear receptor interacting protein 3)
- CUL9 (cullin 9)
- NET1 (neuroepithelial cell transforming 1)
- IL6ST (interleukin 6 cytokine family signal transducer)
- ETHE1 (ETHE1 persulfide dioxygenase)
- ETS2 (ETS proto-oncogene 2, transcription factor)
- PRCP (prolylcarboxypeptidase)

Gene list: CPC007 MCF7 24H-mls-0106435.0004-10.0
